Decreased resistance to drug in CH12F3, MK-4827 0.5 µM
Mus musculus, BioGRID ORCS

The authors combined chemical screens using 36 DNA-damaging compounds with targeted CRISPR knockout screens focused on 414 DNA repair genes in the mouse CH12F3 lymphoma cell line.

Cells: CH12F3 (Lymphoma Cell Line)
Setup: Drug Exposure, 12 Days, MK-4827 0.5 µM
Phenotype: response to chemicals
Library: CRISPRn targeted mouse library (Liu, 2020) (CRISPRn, knockout, Cas9)
Format: Pool, negative selection
Genes scored: 566
Analysis: MaGeCK
Hit criterion: Score.1 (p-Value) < 0.05 AND Score.2 (FDR) < 0.05
Study: Liu X (2020), PMID 32355287

Hits (50):
- Pcna (proliferating cell nuclear antigen): p-Value 4.96e-06
- Fancg (Fanconi anemia, complementation group G): p-Value 4.96e-06
- Smc3 (structural maintenance of chromosomes 3): p-Value 4.96e-06
- Rad54l (RAD54 like (S. cerevisiae)): p-Value 4.96e-06
- Faap100 (Fanconi anemia core complex associated protein 100): p-Value 1.49e-05
- Fanca (Fanconi anemia, complementation group A): p-Value 2.48e-05
- Ube2t (ubiquitin-conjugating enzyme E2T): p-Value 3.47e-05
- Fancc (Fanconi anemia, complementation group C): p-Value 3.47e-05
- Hmgb1 (high mobility group box 1): p-Value 3.47e-05
- Polb (polymerase (DNA directed), beta): p-Value 4.47e-05
- Fancf (Fanconi anemia, complementation group F): p-Value 5.46e-05
- Ddx11 (DEAD/H box helicase 11): p-Value 9.43e-05
- Eme1 (essential meiotic structure-specific endonuclease 1): p-Value 0.000144
- Fancb (Fanconi anemia, complementation group B): p-Value 0.000144
- Lig1 (ligase I, DNA, ATP-dependent): p-Value 0.000154
- Msh2 (mutS homolog 2): p-Value 0.000154
- Ruvbl2 (RuvB-like AAA ATPase 2): p-Value 0.000243
- Tonsl (tonsoku-like, DNA repair protein): p-Value 0.000243
- Fancm (Fanconi anemia, complementation group M): p-Value 0.000263
- Mad2l2 (MAD2 mitotic arrest deficient-like 2): p-Value 0.000283
- Fancd2 (Fanconi anemia, complementation group D2): p-Value 0.000283
- Mcm9 (minichromosome maintenance 9 homologous recombination repair factor): p-Value 0.000323
- Brca2 (breast cancer 2, early onset): p-Value 0.000362
- Smarcad1 (SNF2 related chromatin remodeling ATPase with DExD box 1): p-Value 0.000392
- Fanci (Fanconi anemia, complementation group I): p-Value 0.000442
- Swi5 (SWI5 recombination repair homolog (yeast)): p-Value 0.000471
- Pold1 (polymerase (DNA directed), delta 1, catalytic subunit): p-Value 0.00065
- Trrap (transformation/transcription domain-associated protein): p-Value 0.00067
- Ppp4c (protein phosphatase 4, catalytic subunit): p-Value 0.000759
- Fancl (Fanconi anemia, complementation group L): p-Value 0.000779
- Xrcc6 (X-ray repair cross complementing 6): p-Value 0.000809
- Mtor (mechanistic target of rapamycin kinase): p-Value 0.00112
- Supt6 (SPT6, histone chaperone and transcription elongation factor): p-Value 0.0012
- Rbbp8 (retinoblastoma binding protein 8, endonuclease): p-Value 0.00131
- Lig3 (ligase III, DNA, ATP-dependent): p-Value 0.00135
- Xrcc2 (X-ray repair complementing 2): p-Value 0.00154
- Mus81 (MUS81 structure-specific endonuclease subunit): p-Value 0.00172
- Rpa3 (replication protein A3): p-Value 0.00216
- Helq (helicase, POLQ-like): p-Value 0.00229
- Pnkp (polynucleotide kinase 3'- phosphatase): p-Value 0.0028
- Smarca5 (SNF2 related chromatin remodeling ATPase 5): p-Value 0.00302
- Ywhae (tyrosine 3-monooxygenase/tryptophan 5-monooxygenase activation protein, epsilon polypeptide): p-Value 0.00315
- Sfr1 (SWI5 dependent recombination repair 1): p-Value 0.00321
- Faap24 (Fanconi anemia core complex associated protein 24): p-Value 0.00363
- Uhrf1 (ubiquitin-like, containing PHD and RING finger domains, 1): p-Value 0.00366
- Foxm1 (forkhead box M1): p-Value 0.00383
- Actl6a (actin-like 6A): p-Value 0.00402
- Rad17 (RAD17 checkpoint clamp loader component): p-Value 0.0041
- Mdc1 (mediator of DNA damage checkpoint 1): p-Value 0.00412
- Cdc7 (cell division cycle 7): p-Value 0.00424
